Topotecan (hydrochloride)_LOX-IMVI
Homo sapiens, Harmonizome dataset Tahoe Therapeutics Tahoe 100M Perturbation Atlas

Topotecan (hydrochloride) perturbation in LOX-IMVI cell line (Tahoe Therapeutics)

Set type: drug perturbation
Association: gene-drug perturbation associations by differential expression of gene following drug perturbation
Measurement: gene expression by RNA-seq

Increased expression (100):
- MMP12 (matrix metallopeptidase 12)
- P4HA1 (prolyl 4-hydroxylase subunit alpha 1)
- AKAP12 (A-kinase anchoring protein 12)
- EPB41L2 (erythrocyte membrane protein band 4.1 like 2)
- UGCG (UDP-glucose ceramide glucosyltransferase)
- ERO1A (endoplasmic reticulum oxidoreductase 1 alpha)
- ZNF292 (zinc finger protein 292)
- NUP58 (nucleoporin 58)
- PABPC1 (poly(A) binding protein cytoplasmic 1)
- HSP90AB1 (heat shock protein 90 alpha family class B member 1)
- ELL2 (elongation factor for RNA polymerase II 2)
- GAPDH (glyceraldehyde-3-phosphate dehydrogenase)
- UBR5 (ubiquitin protein ligase E3 component n-recognin 5)
- CD109 (CD109 molecule)
- VIM (vimentin)
- ADAM9 (ADAM metallopeptidase domain 9)
- RNF145 (ring finger protein 145)
- YBX3 (Y-box binding protein 3)
- HELZ (helicase with zinc finger)
- SLC2A3 (solute carrier family 2 member 3)
- SPAG9 (sperm associated antigen 9)
- NAMPT (nicotinamide phosphoribosyltransferase)
- TXNIP (thioredoxin interacting protein)
- RPS6 (ribosomal protein S6)
- PLOD2 (procollagen-lysine,2-oxoglutarate 5-dioxygenase 2)
- MSN (moesin)
- ITGB1 (integrin subunit beta 1)
- ATP13A3 (ATPase 13A3)
- UBA6 (ubiquitin like modifier activating enzyme 6)
- NPM1 (nucleophosmin 1)
- KTN1 (kinectin 1)
- GBE1 (1,4-alpha-glucan branching enzyme 1)
- PNISR (PNN interacting serine and arginine rich protein)
- FNDC3B (fibronectin type III domain containing 3B)
- KMT2E (lysine methyltransferase 2E (inactive))
- MXI1 (MAX interactor 1, dimerization protein)
- WSB1 (WD repeat and SOCS box containing 1)
- SETD5 (SET domain containing 5)
- HNRNPU (heterogeneous nuclear ribonucleoprotein U)
- RBPJ (recombination signal binding protein for immunoglobulin kappa J region)
- WAC (WW domain containing adaptor with coiled-coil)
- LUC7L3 (LUC7 like 3 pre-mRNA splicing factor)
- RLF (RLF zinc finger)
- EGLN1 (egl-9 family hypoxia inducible factor 1)
- RBM39 (RNA binding motif protein 39)
- ERRFI1 (ERBB receptor feedback inhibitor 1)
- PGK1 (phosphoglycerate kinase 1)
- NCKAP1 (NCK associated protein 1)
- RTN4 (reticulon 4)
- MED13L (mediator complex subunit 13L)
- WDR43 (WD repeat domain 43)
- RAB8B (RAB8B, member RAS oncogene family)
- PTBP3 (polypyrimidine tract binding protein 3)
- USP3 (ubiquitin specific peptidase 3)
- SEPTIN7 (septin 7)
- KDM3A (lysine demethylase 3A)
- RAB6A (RAB6A, member RAS oncogene family)
- PSMD14 (proteasome 26S subunit, non-ATPase 14)
- YWHAZ (tyrosine 3-monooxygenase/tryptophan 5-monooxygenase activation protein zeta)
- ALCAM (activated leukocyte cell adhesion molecule)
- PPP3CA (protein phosphatase 3 catalytic subunit alpha)
- CTNNA1 (catenin alpha 1)
- MAP4K5 (mitogen-activated protein kinase kinase kinase kinase 5)
- TOP2A (DNA topoisomerase II alpha)
- PCBP2 (poly(rC) binding protein 2)
- QKI (QKI, KH domain containing RNA binding)
- GOLGA4 (golgin A4)
- MAP3K2 (mitogen-activated protein kinase kinase kinase 2)
- ZMYM2 (zinc finger MYM-type containing 2)
- NAP1L1 (nucleosome assembly protein 1 like 1)
- ARID4B (AT-rich interaction domain 4B)
- MIER1 (MIER1 transcriptional regulator)
- PPP1R12A (protein phosphatase 1 regulatory subunit 12A)
- TFG (trafficking from ER to golgi regulator)
- DST (dystonin)
- SCAF11 (SR-related CTD associated factor 11)
- CCNL1 (cyclin L1)
- PICALM (phosphatidylinositol binding clathrin assembly protein)
- RPL21 (ribosomal protein L21)
- OGA (O-GlcNAcase)
- KIF5B (kinesin family member 5B)
- PHIP (PHIP subunit of CUL4-Ring ligase complex)
- VEZT (vezatin, adherens junctions transmembrane protein)
- ARID2 (AT-rich interaction domain 2)
- LIMS1 (LIM zinc finger domain containing 1)
- ETS1 (ETS proto-oncogene 1, transcription factor)
- BTAF1 (B-TFIID TATA-box binding protein associated factor 1)
- SREK1 (splicing regulatory glutamic acid and lysine rich protein 1)
- KLF7 (KLF transcription factor 7)
- WDR45B (WD repeat domain 45B)
- MLLT10 (MLLT10 histone lysine methyltransferase DOT1L cofactor)
- LIMCH1 (LIM and calponin homology domains 1)
- TSC22D2 (TSC22 domain family member 2)
- PPP2R2A (protein phosphatase 2 regulatory subunit Balpha)
- ZFC3H1 (zinc finger C3H1-type containing)
- NGLY1 (N-glycanase 1)
- NDRG1 (N-myc downstream regulated 1)
- FXR1 (FMR1 autosomal homolog 1)
- SMAP1 (small ArfGAP 1)
- PUM2 (pumilio RNA binding family member 2)

Decreased expression (100):
- EXT1 (exostosin glycosyltransferase 1)
- SAMD3 (sterile alpha motif domain containing 3)
- PRKG1 (protein kinase cGMP-dependent 1)
- ADAMTS6 (ADAM metallopeptidase with thrombospondin type 1 motif 6)
- INTS6 (integrator complex subunit 6)
- HMGA2 (high mobility group AT-hook 2)
- KIAA1217 (KIAA1217)
- TPT1 (tumor protein, translationally-controlled 1)
- NTM (neurotrimin)
- SDCCAG8 (SHH signaling and ciliogenesis regulator SDCCAG8)
- HDAC9 (histone deacetylase 9)
- PHACTR1 (phosphatase and actin regulator 1)
- CDH13 (cadherin 13)
- NABP1 (nucleic acid binding protein 1)
- NAV1 (neuron navigator 1)
- SMURF2 (SMAD specific E3 ubiquitin protein ligase 2)
- NEDD4L (NEDD4 like E3 ubiquitin protein ligase)
- ANK3 (ankyrin 3)
- EGR1 (early growth response 1)
- ADAM32 (ADAM metallopeptidase domain 32)
- PTCHD4 (patched domain containing 4)
- AEBP2 (AE binding protein 2)
- SAMD4A (sterile alpha motif domain containing 4A)
- ABL2 (ABL proto-oncogene 2, non-receptor tyrosine kinase)
- ZNF804A (zinc finger protein 804A)
- WNT2B (Wnt family member 2B)
- RPL35A (ribosomal protein L35a)
- PTPRG (protein tyrosine phosphatase receptor type G)
- SLC8A1 (solute carrier family 8 member A1)
- ADAM19 (ADAM metallopeptidase domain 19)
- HSPA5 (heat shock protein family A (Hsp70) member 5)
- KIAA1549L (KIAA1549 like)
- KYNU (kynureninase)
- LOC112694756 (uncharaterized LOC112694756)
- DOCK4 (dedicator of cytokinesis 4)
- DSCAM (DS cell adhesion molecule)
- SP100 (SP100 nuclear body protein)
- VCL (vinculin)
- FMN1 (formin 1)
- BRIP1 (BRCA1 interacting DNA helicase 1)
- ASAP1 (ArfGAP with SH3 domain, ankyrin repeat and PH domain 1)
- PTPRK (protein tyrosine phosphatase receptor type K)
- ZSWIM6 (zinc finger SWIM-type containing 6)
- AGO2 (argonaute RISC catalytic component 2)
- CDK14 (cyclin dependent kinase 14)
- IMMP2L (inner mitochondrial membrane peptidase subunit 2)
- NAV3 (neuron navigator 3)
- RNF213 (ring finger protein 213)
- RPS24 (ribosomal protein S24)
- MARCHF4 (membrane associated ring-CH-type finger 4)
- CALD1 (caldesmon 1)
- SLC38A2 (solute carrier family 38 member 2)
- ASPH (aspartate beta-hydroxylase)
- CAVIN1 (caveolae associated protein 1)
- FLNA (filamin A)
- HERC4 (HECT and RLD domain containing E3 ubiquitin protein ligase 4)
- ANTXR2 (ANTXR cell adhesion molecule 2)
- ZCCHC7 (zinc finger CCHC-type containing 7)
- CFAP251 (cilia and flagella associated protein 251)
- SRGAP1 (SLIT-ROBO Rho GTPase activating protein 1)
- PCDH11X (protocadherin 11 X-linked)
- SLC9A1 (solute carrier family 9 member A1)
- SASH1 (SAM and SH3 domain containing 1)
- DOCK1 (dedicator of cytokinesis 1)
- PRKCE (protein kinase C epsilon)
- CDK6 (cyclin dependent kinase 6)
- NALF1 (NALCN channel auxiliary factor 1)
- MSR1 (macrophage scavenger receptor 1)
- CRK (CRK proto-oncogene, adaptor protein)
- SUPT3H (SPT3 homolog, SAGA and STAGA complex component)
- CDK12 (cyclin dependent kinase 12)
- PPP1R10 (protein phosphatase 1 regulatory subunit 10)
- MYO9A (myosin IXA)
- MICAL2 (microtubule associated monooxygenase, calponin and LIM domain containing 2)
- CSMD3 (CUB and Sushi multiple domains 3)
- ZBTB20 (zinc finger and BTB domain containing 20)
- EIF4G3 (eukaryotic translation initiation factor 4 gamma 3)
- NETO1 (neuropilin and tolloid like 1)
- BPTF (bromodomain PHD finger transcription factor)
- MAPKAP1 (MAPK associated protein 1)
- RALY (RALY heterogeneous nuclear ribonucleoprotein)
- CTIF (cap binding complex dependent translation initiation factor)
- MAML2 (mastermind like transcriptional coactivator 2)
- RFX8 (regulatory factor X8)
- DGKI (diacylglycerol kinase iota)
- COL27A1 (collagen type XXVII alpha 1 chain)
- NBEA (neurobeachin)
- PDE4D (phosphodiesterase 4D)
- ATG7 (autophagy related 7)
- RPL13A (ribosomal protein L13a)
- EPC2 (enhancer of polycomb 2)
- IPO9 (importin 9)
- VPS13B (vacuolar protein sorting 13 homolog B)
- EXOC4 (exocyst complex component 4)
- AHNAK (AHNAK nucleoprotein)
- GFPT2 (glutamine--fructose-6-phosphate transaminase 2)
- SLC20A2 (solute carrier family 20 member 2)
- PRH1 (proline rich protein HaeIII subfamily 1)
- EEF1D (eukaryotic translation elongation factor 1 delta)
- SYT9 (synaptotagmin 9)
